Organism: Homo sapiens
Source: Enrichr library HDSigDB Human 2021
Set type: gene signatures collected for Huntington's disease research
Resource: https://www.hdinhd.org/

Genes (946):
ABCA1, ABCA2, ABCA5, ABCA6, ABCA9, ABCC9, ABHD3, ABHD5, ABI2, ABLIM1, ACADL, ACAP3, ACTB, ACTG1, ACYP2, ADAM22, ADAM9, ADAMTS1, ADAMTS17, ADCY1, ADCY3, ADCY5, ADCY9, ADGRD1, ADGRF5,
ADGRL3, ADK, ADM, AEBP1, AFF1, AHI1, AHNAK, AIG1, AKAP12, AKAP13, AKAP7, AKR1C1, AKR1C2, AKR1C3, AKR1C4, AKT3, ALDH1A2, ALDH1L1, AMOTL1, ANAPC16, ANGPTL4, ANKRD12, ANKRD17, ANKRD44, ANKS1B,
ANO3, ANXA4, APBB2, APOLD1, APOO, APP, ARFGEF1, ARGLU1, ARHGAP24, ARHGAP26, ARHGAP29, ARHGAP32, ARHGAP35, ARHGAP42, ARHGAP5, ARHGAP6, ARHGEF17, ARHGEF40, ARIH1, ARMH3, ARNT2, ARPC3, ARPP19, ARPP21, ARRB1,
ARSG, ASAP1, ASCC1, ASCC3, ASH1L, ASPN, ASTN2, ATM, ATOH8, ATP10D, ATP11A, ATP1A2, ATP1B3, ATP2B1, ATP8B1, ATRNL1, AUTS2, AXL, B2M, BACE2, BACH1, BAG3, BAIAP2L2, BANP, BAZ2B,
BBX, BCAS3, BCAT2, BCKDHB, BCL6, BCOR, BCR, BEX3, BICC1, BICD1, BICRAL, BLCAP, BMPR1A, BMPR2, BNIP3L, BOD1L1, BRD4, BTBD9, BTG2, C2CD2, CA2, CACNA1C, CALCOCO2, CALD1, CALM1,
CAMK1D, CAMKMT, CAPZB, CARMIL1, CASK, CASTOR2, CASTOR3P, CBLB, CC2D2A, CCDC3, CCDC66, CCND3, CCT4, CD46, CD63, CD9, CDC14B, CDC14C, CDC42BPA, CDC42EP4, CDH11, CDH6, CDK18, CDK19, CDKAL1,
CEBPD, CECR2, CEMIP, CENPP, CEP126, CFH, CGGBP1, CHORDC1, CHST15, CIRBP, CLASP1, CLIP2, CLK1, CLU, CNNM2, CNTN4, CNTNAP3, CNTNAP3B, CNTNAP3C, COBLL1, COG5, COL18A1, COL19A1, COL4A1, COL4A2,
COL4A3, COL4A4, COL5A2, COL5A3, COL6A2, COL7A1, COLEC12, COX7C, CPE, CPED1, CPM, CPQ, CRADD, CREBBP, CREBRF, CREM, CRIM1, CSMD1, CSMD2, CTBP2, CTDSPL, CTNNA1, CTNNA3, CTSL, CTSV,
CUX1, CXCL12, CYB5R3, CYBRD1, CYP1B1, CYTH3, DAAM2, DACH1, DCN, DDAH1, DDX18, DDX21, DDX24, DDX5, DECR1, DGKB, DHFR, DHFR2, DHRS3, DHRSX, DHX29, DIP2B, DIP2C, DISC1, DIXDC1,
DKK3, DLC1, DLG1, DLG2, DMD, DNAJB1, DNAJB2, DNAJB6, DNM1L, DNM2, DNM3, DNMT3A, DOCK10, DOK6, DPH6, DPP10, DPYD, DPYSL2, DTNA, DYM, DYNLL1, DYRK1A, EBF1, ECE1, EDIL3,
EEF1A1, EEF1A1P5, EFNA5, EGR1, EHBP1, EIF1, EIF2S2, EIF4A2, ELF2, ELL2, ELMO1, ELN, ELOVL5, EML4, EPAS1, EPB41L2, EPC1, EPS8, EPSTI1, ERAP1, ERBB4, ERBIN, ERICH1, ESF1, ETV6,
EVC2, EYA1, F3, FAM13A, FAM174B, FAM20A, FAM20C, FAM222B, FARS2, FBLN1, FBXL7, FBXO42, FCHSD2, FEZ2, FGD4, FGF1, FHL2, FILIP1L, FKBP10, FKBP4, FKBP5, FLNA, FLOT2, FLRT2, FMNL2,
FN1, FNBP4, FNDC3A, FNDC3B, FOSL2, FOXN3, FOXO3, FOXP1, FOXP2, FRMD3, FRMD4B, FRMD5, FRMD6, FRY, FSTL1, FTH1, FTO, FUS, FXR1, GAB1, GABPB2, GADD45B, GALNT15, GCC2, GCLC,
GFAP, GGT5, GHR, GLG1, GLUL, GNAS, GPATCH2, GPC5, GPC6, GPRC5B, GPX3, GRIA4, GRK3, GRK5, GRM3, GRM8, GSN, GUCY1A2, GULP1, HABP4, HDAC8, HERC4, HIBCH, HIF3A, HINT1,
HIPK2, HIVEP2, HMBOX1, HNRNPA2B1, HNRNPC, HNRNPCL1, HNRNPCL2, HNRNPCL4, HNRNPDL, HSP90AA1, HSP90AA4P, HSPA12A, HSPA1A, HSPA1B, HSPA4, HSPA4L, HSPA5, HSPB1, HSPD1, HSPH1, IER2, IFI44L, IFITM2, IFITM3, IGF1R,
IGFBP2, IGFBP7, IL1RAPL1, ILK, INF2, INO80D, INPP4B, INSR, IRF2BP2, IRS1, IRS2, ISYNA1, ITGA1, ITGA10, ITGB1, ITGB5, ITGBL1, ITIH5, ITM2B, ITM2C, ITPR2, JADE1, JAK1, JAM3, JARID2,
JMJD1C, JUNB, KANK1, KANSL1, KANSL1L, KAZN, KCNB1, KCNIP4, KCNMA1, KCNQ3, KDM2A, KDM4C, KIAA0232, KIAA1671, KIAA1958, KIF13A, KIRREL1, KLF12, KLF15, KLF9, KLHL23, KLHL24, KLHL5, KLRD1, KMT2C,
KMT5B, KSR1, KTN1, LAMA2, LAMA4, LAMB1, LAMC3, LDB2, LDLRAD3, LENG8, LHFPL2, LHFPL6, LIMA1, LIN7A, LINGO1, LITAF, LMTK1, LPAR1, LPL, LPP, LRP1B, LRP4, LRPAP1, LRPPRC, LTBP1,
LTBP2, LZTS1, MACF1, MACROD2, MAFK, MAGI1, MAGI2, MAN1C1, MAN2A1, MAP4, MAP4K3, MAP4K4, MAP7, MARK3, MAVS, MBNL1, MBNL2, MBP, MCC, MCL1, MCPH1, MDGA2, MDM4, MED12L, MEF2C,
MFGE8, MGLL, MIB1, MICAL3, MICOS10-NBL1, MICU3, MIS18BP1, MKLN1, MLXIP, MON2, MOSMO, MPDZ, MPPED2, MRPS6, MSI2, MSN, MT-ATP6, MT-ATP8, MT-CO1, MT-CO2, MT-CO3, MT-CYB, MT-ND1, MT-ND2, MT-ND3,
MT-ND4, MT-ND4L, MT-ND5, MT1X, MT2A, MT3, MTERF4, MXI1, MYH11, MYL12A, MYL12B, MYO1B, MYO9B, NAA16, NAALADL2, NAV2, NBEAL1, NBL1, NCAM2, NCBP3, NCK2, NCOA2, NDRG1, NDRG2, NEDD9,
NEGR1, NFATC3, NFIA, NFIB, NFIC, NFIL3, NFIX, NFKBIA, NGF, NHSL1, NHSL2, NKD1, NKTR, NLGN1, NLK, NOTCH3, NOVA1, NOX4, NPAS3, NPEPPS, NPTN, NR2F2, NR4A1, NSD3, NSF,
NT5C2, NTM, NTRK2, NTRK3, NUAK1, OSBPL1A, P2RY14, P4HA1, PACS1, PAG1, PAMR1, PAPOLA, PAPSS2, PARD3, PARP14, PAWR, PAXBP1, PCBP3, PCCA, PCDH9, PCM1, PCNX4, PCP4, PDCD7, PDE1A,
PDE1C, PDE2A, PDE3A, PDE4B, PDE5A, PDE7B, PDE8A, PDE8B, PDGFC, PDGFRB, PDK1, PDS5A, PDS5B, PDZD2, PDZRN3, PDZRN4, PEAK1, PEBP1, PELI2, PENK, PER3, PEX5L, PFKFB3, PGAP1, PHC2,
PHF10, PHF20, PHF21A, PHKB, PHLDA1, PHLDB1, PHLDB2, PIAS1, PICALM, PID1, PILRB, PIP4K2A, PIP5K1B, PITPNC1, PKNOX2, PKP2, PKP4, PLAGL1, PLCE1, PLCG2, PLD1, PLEKHA5, PLP1, PLPP1, PLXDC1,
PLXDC2, PMEPA1, PNISR, PNN, PPARA, PPIB, PPM1H, PPM1L, PPP1R10, PPP2R2B, PRELP, PREX2, PRICKLE2, PRKAG2, PRKCA, PRKCB, PRKN, PRMT2, PRP4K, PRRC2C, PRRX1, PRUNE2, PTCHD4, PTEN, PTGES3,
PTN, PTPDC1, PTPN1, PTPRD, PTPRK, PTPRS, PUM3, PXK, QKI, R3HDM2, RAB11A, RAB1A, RAD23B, RADIL, RANBP17, RANGAP1, RAP1A, RAPH1, RASA1, RASAL2, RASGEF1B, RBFOX1, RBM20, RBM6, RBMS1,
RBMS3, RBMX, RCAN2, RCSD1, REEP5, RERG, REV3L, RFTN1, RFX3, RGS5, RGS6, RGS7BP, RHOBTB3, RIC1, RILPL1, RIN2, RIPK1, RND3, RNF111, RNF152, RNF217, RNF220, RNF24, RNH1, ROR2,
RORA, RPL10A, RPL14, RPL15, RPL24, RPL29, RPL30, RPL5, RPRD2, RPS27A, RPS4X, RPS6, RPS6KA2, RPS7, RPS9, RSRP1, RUNX2, RXRA, RYK, S100A11, SASH1, SAT1, SBF2, SCFD1, SCFD2,
SCG2, SCLT1, SCMH1, SDK1, SECISBP2, SELENOM, SELENOS, SEM1, SEMA3C, SEMA4D, SENP6, SERF2, SERINC1, SERPING1, SERPINH1, SESTD1, SETBP1, SFMBT2, SFPQ, SGCD, SGIP1, SGMS1, SGPL1, SH2B3, SH3PXD2A,
SH3RF1, SHISA6, SIK2, SIK3, SIPA1L3, SLC12A2, SLC12A7, SLC16A6, SLC19A1, SLC1A2, SLC1A3, SLC20A2, SLC22A23, SLC26A3, SLC27A6, SLC2A12, SLC30A10, SLC38A11, SLC39A11, SLC44A1, SLC6A1, SLC6A12, SLC6A13, SLC7A2, SLIT3,
SLMAP, SMARCA2, SMC6, SMIM19, SMIM3, SMOC2, SMYD3, SNAP25, SNRK, SNRNP70, SNTB1, SNX25, SNX3, SNX9, SON, SORBS1, SPAG16, SPAG9, SPARC, SPARCL1, SPON1, SPP1, SPRY1, SPSB1, SQSTM1,
SRGAP1, SRP14, SRPK2, SRPX2, SRSF10, SRSF5, SRSF7, SSBP2, SSBP3, SSH1, SSH2, ST13, ST13P4, ST13P5, ST18, ST3GAL1, ST3GAL5, ST6GAL1, ST6GALNAC3, ST7, STARD13, STAT3, STAT5B, STIP1, STK3,
STXBP4, SUMF1, SUN2, SVEP1, SVIL, SYT1, TAB2, TAC1, TAF1D, TANC1, TANK, TBC1D8, TBL1X, TBL1XR1, TBL1Y, TCF12, TEAD1, TEFM, TENM3, TENT4B, TESC, TESK2, TGFBR3, THADA, THBS2,
THRB, TIAM2, TIMP1, TIMP3, TMEM135, TMEM168, TMEM204, TMOD1, TMSB10, TMSB4X, TMTC1, TMTC2, TNRC18, TNRC6B, TNS2, TNS3, TNXA, TNXB, TOGARAM2, TPM1, TPT1, TPT1P8, TRIP12, TRMT10B, TRPC3,
TRPS1, TSC22D3, TSHZ1, TSPAN18, TTC14, TTLL7, TTN, TUB, U2SURP, UAP1, UBE2B, UBE2D2, UBE2D3, UBE2H, UBE2R2, UBR5, UCK2, UGP2, UHRF2, UMAD1, UNC5C, UNK, USP12, USP32, USP47,
USP53, USP54, USP6, UST, UTRN, VAV3, VMP1, VOPP1, WBP1L, WIPF1, WNK1, WNT5B, WSB1, WWOX, WWTR1, XAF1, XPO1, XPO6, XRCC5, YAP1, YME1L1, YY1, ZBTB16, ZBTB20, ZBTB7C,
ZCCHC24, ZCCHC7, ZEB1, ZER1, ZFHX3, ZFP36L1, ZHX2, ZIC1, ZMIZ1, ZNF107, ZNF208, ZNF423, ZNF609, ZNF652, ZNF729, ZNF91, ZNF99, ZRANB1, ZRANB2, ZSWIM5, ZSWIM6

Gene list: Genes Changed In Mural Cells Of HD Patients Vs Control PMID32681824
Study: PMID:32681824
